Organism: Homo sapiens
Source: CM4AI KOLF21J CRISPRi Gene Perturbation Atlas, Harmonizome

Up-regulated genes (233):
HPSE2, TRPM5, RAB5C, H4C5, CDH10, INSIG1, BRIX1, FUT3, PDGFC, MPC1L, RTCB, C2CD4D, SULT2A1, IGSF9, ATOH1, PLA2G2C, ZBTB33, THEM5, NPPA, TAS2R10, GLRA3, TUBB2B, NIF3L1, CCDC27, CIMIP4,
PRKCA, ANKRD13A, TLR8, MSX2, CXCR5, TYW1, CFAP47, ARHGEF33, CACNG3, PRR14, BCL2A1, GH2, IHO1, MOS, FMO2, H2AC13, LYVE1, OXGR1, ENTPD8, SLC22A5, NUDT12, CLXN, ANKK1, TAF5, OLIG1,
NFAM1, SIGLECL1, COX7A1, KLF1, CHRND, MAGEB2, OVOL1, DIS3L, ACVRL1, MZB1, TMEM31, NEUROG3, LGALS2, NDRG1, BOLA2, CT55, POF1B, SCGB1A1, CAD, S100A7, MYH13, PAX6, IDO2, TLR2, GREM1,
LHX4, APLNR, RAX, RP1, TBATA, LTB, SH2D1B, TUBA3C, ARHGDIG, LRRC24, ACE2, SEMG1, CD46, SLC7A4, CPPED1, DNAJC22, TMED1, BAD, C13orf46, MYL12A, NUP214, UBE2L5, PBOV1, CDSN, C6orf89,
TMEM47, SPRR1B, GPLD1, LOC124901449, SLC41A1, GGTLC2, TMEM132E, NHLRC4, TMEM71, SLC26A4, NPAP1, IGSF22, CD300LF, COX6A2, SLC22A11, DHDH, FGD5, ZNF593OS, LOC124904411, TNFRSF9, PLIN1, RNPS1, GARIN1A, KLHL41, ZNF98,
IQCC, RASAL3, POU1F1, GCNT1, NIPSNAP1, PMP2, IQGAP2, NOTUM, NXPE1, ALOX15B, DAO, PRAMEF20, HEATR9, ULBP1, CASQ1, PSKH2, CCR9, SPAG17, ATRIP, LRRIQ4, TBXA2R, GLUD2, OIT3, SHH, ZNF791,
TRIM74, TWIST1, TRPC7, CLIP3, TBC1D8, SLC4A1, SCN10A, PMCH, TXNDC11, PSD2, DMRT2, KCNA5, FAM209A, MFAP4, MUC20, NECTIN4, PLA2G5, LIMS3, ASB12, CXCR6, KLRD1, MBLAC1, TNFRSF18, RTL10, GOLGA6B,
SPEF1, GJD4, RTL9, KLHL6, CLEC18C, PRDM12, ADAMTSL1, TDRD10, OTOP2, SP6, H3-5, CRYBG3, TMIGD2, SLC5A1, IL19, NKX2-4, APOL1, ZNF560, CROCC, ALB, H1-5, CAMK1D, VTCN1, CSAG2, NOBOX,
XCR1, SLFN11, LRRTM4, GDF9, ZRSR2, NPIPB7, OCM, GYPB, PTPN7, ELMOD3, CXCR4, MMEL1, DCP1B, C18orf63, SZRD1, VXN, IL40, ARL2, ZNF366, KLHL35, BNIP1, RFLNB, PCDHB12, ALOXE3, TRAT1,
HSD3B7, SLC46A3, SLC6A3, MGP, KLK14, NR1D1, AFMID, GOLGA6L7

Silenced gene: RPL39L
